FOSL1 KO MOUSE GSE43695 CREEDSID GENE 2299 UP
Mus musculus (genes given as human orthologs), ChEA3 benchmark signatures

Content: genes that go up after a single transcription factor is knocked out, knocked down or overexpressed (GEO study)

Genes (214):
ABHD1 ADAM23 ADCK1 ADGRG2 ADGRG5 ADIPOQ AGR2 AIF1 ALKAL1 ALOX15 ALPL ANKRD55 AP5M1 APOD ARHGAP40 ASPN ATP10D ATP13A4 ATP6V0E2 ATP8B1 B3GALT2 BAIAP2L1 BCKDHB BDKRB1 BDKRB2
BHLHA15 BMP4 C1QB C3AR1 C6 CCDC85A CCL11 CCL28 CCL8 CCR1 CCR4 CCR8 CCR9 CD200R1 CD3G CD4 CD79A CD86 CFD CHL1 CHRDL1 CHST2 CIDEC CLCA3P CLCA4
CLDN1 CLEC10A CLEC9A CLMP CLSTN2 CMAHP CPN1 CTSE CUEDC1 CXCL13 CYP1A1 CYP2E1 CYP7B1 CYTL1 DBP DERL3 DNAH8 DNASE1L3 ECM2 EDIL3 ELOVL6 FABP4 FAM3D FBP1 FBP2
FLT3 FOLR2 GATM GBP4 GBP6 GCSAM GFRA2 GP2 GPR171 GPR33 GPR82 GREM2 GUCA1A GZMA H2AC4 HAUS2 HAVCR1 HEXD HHIP HS6ST3 ICOS IFI44 IFI44L IGF1 IGHG3
IGHM IGKC IGKJ1 IL12RB2 IL1A IL2RA IL2RB IL33 IL33R IL4I1 IMPDH2 INPP4B IRF4 ISG15 ITGAE ITIH4 JCHAIN KCNJ8 KLHL4 KLK1 KLK13 KLRK1 KMO KRT5 LACC1
LGI2 LIN9 LTF LUM LY86 LY96 MBOAT2 MCUB MEST MIR568 MMRN1 MNDA MPZL2 MS4A1 MS4A7 MUC5AC MUC5B MUSTN1 MX2 MYH7 MZB1 NAPB NCR1 NNAT NPPA
NRCAM OCEL1 OCIAD2 ORM1 ORM2 P2RY10 P2RY14 P4HA3 PAMR1 PCDHB9 PDCD4 PDE4D PI16 PIANP PIGR PM20D1 POU2AF1 PPWD1 PRELID2 PRXL2A PTPN4 REG3G RETN RNY1 SAA3P
SAA4 SCGB3A1 SCIMP SEPTIN3 SERPINB12 SFRP1 SFRP2 SLAMF6 SLC28A3 SMPX SNCA SNORD37 SNORD53 SNORD58B SPIB ST8SIA4 STEAP4 STIL SV2C SYCP1 SYCP3 TC2N TECRL TEX26 TFF2
TIFAB TIMP1 TMOD4 TNFRSF10B TNFRSF17 TNFRSF21 TNIP3 TSPAN6 UPRT VEPH1 VSNL1 WFDC12 XCR1 ZDHHC2
